# CPC004 VCAP 6H-bromhexine hydrochloride-10.0

Organism: Homo sapiens
Source: Enrichr library LINCS L1000 Chem Pert
Set type: genes differentially expressed after treatment with a drug or compound
Resource: https://clue.io/

Up-regulated or higher (21):
PLCB3 DDB2 SMARCA4 EHMT1 AKT1 AKR1C3 EPHX2 CYLD KLK8 BRD4 BNIP3 DNAH17 SKIC2 AKAP13 ASMT DEPDC5 SLC37A4 REEP5 HMOX1 GPATCH1 PPP1R13L

Down-regulated or lower (20):
- AAGAB (alpha and gamma adaptin binding protein)
- ABL1 (ABL proto-oncogene 1, non-receptor tyrosine kinase)
- ACOX1 (acyl-CoA oxidase 1)
- ADCY9 (adenylate cyclase 9)
- ADH5 (alcohol dehydrogenase 5 (class III), chi polypeptide)
- BATF (basic leucine zipper ATF-like transcription factor)
- CA12 (carbonic anhydrase 12)
- CADM4 (cell adhesion molecule 4)
- CASQ2 (calsequestrin 2)
- CEP135 (centrosomal protein 135)
- CHRDL1 (chordin like 1)
- CR2 (complement C3d receptor 2)
- CTTN (cortactin)
- DSG2 (desmoglein 2)
- GNB5 (G protein subunit beta 5)
- MLEC (malectin)
- NAXD (NAD(P)HX dehydratase)
- NOTCH1 (notch receptor 1)
- NPAS1 (neuronal PAS domain protein 1)
- POLD4 (DNA polymerase delta 4, accessory subunit)
